Gene set: Mirc11 Hematopoietic Myeloid Progenitors GSE160214 1
Species: Mus musculus
Database: Enrichr library RNAseq Automatic GEO Signatures Mouse
Study: GSE160214
Set type: genes differentially expressed between conditions of a GEO RNA-seq study

Up-regulated or higher (250):
1700028B04Rik 1700048O20Rik 3830403N18Rik 6030468B19Rik AA986860 Ache Ackr5 Adgrg5 Agpat4 Agtr1a Alad Aldh1a1 Aldh1a7 Aldh3b2 Ampd3 Ank3 Apol11b Apol8 Arhgap23 Arhgef12 Arpc1a Arrdc4 Asf1b Aspm BC021767
Bcl2l11 Birc5 Brpf3 Btnl10 Cachd1 Cacna1g Cacna1h Camsap2 Carhsp1 Ccdc102a Ccdc6 Ccdc74a Ccna2 Ccne1 Ccnf Cd55b Cd59a Cd82 Cdk20 Cdkn2c Cdr2 Ceacam16 Cecr2 Celf1 Cenpa
Cenpf Cenpl Cetn4 Cgn Chrm1 Chrm4 Chst1 Ciapin1 Clcn3 Cldn13 Cnnm1 Crebzf Crisp2 Daam1 Dapk2 Dcaf6 Dcbld2 Ddah1 Ddias Degs1 Dennd2b Dhrs11 Dmpk Dmtn Dok4
Donson Drc10 Dvl1 Epb41l5 Epb42 Esrrg Etnppl Eya4 Fam47e Fam8a1 Fcer1a Fgd6 Fn3krp G430095P16Rik Garem1 Gfap Gid8 Gipc1 GM10025 Gm12573 Gm13237 Gm15501 Gm15784 Gm17195 Gm21060
Gm42578 Gm6807 Gm7785 Gm7809 Gpsm2 Gtf2a2 Gucy2e Hace1 Hba-a2 Hbq1b Hebp1 Hemgn Hmbs Ift140 Igkc Il27ra Ina Inhca Inpp4b Jchain Kcnip2 Kel Kif18a Kifc3 Klhl12
Knl1 Kpna2 Leng8 Lmtk2 Lpcat1 Macroh2a3 Maob Mast1 Mfhas1 Mgll Mgst3 Mkrn1 Mtss1 Mturn Myh14 Myo5b Ncapg Necab1 Nemp1 Nhlrc2 Ninl Nme3 Nusap1 Nxpe2 P4ha3
Pank4 Paqr9 Pdia2 Pgap6 Pkhd1l1 Pla2g4c Plaat3 Podnl1 Popdc2 Ppm1e Ppp1r37 Ppp4r1l-ps Ppwd1 Prc1 Prdx2 Prkaca Prkag1 Prnp Rab40b Rabgef1 Ranbp17 Reln Rex1bd Rgs6 Rln3
Rmc1 Rnf223 Rom1 RP23-355I5.3 RP23-434H18.4 Rps27a-ps3 Rslcan18 Sack1d Samd11 Scd1 Scoc Sesn2 Sgo1 Sh3tc2 Sh3yl1 Siah3 Slc1a3 Slc25a38 Slc25a42 Slc30a10 Slc35e2 Slc38a9 Slc52a3 Slc6a20a Slc6a9
Smim5 Smtnl2 Snca Sp4 Spata31f1d Spta1 Sptb Sqor St3gal5 Stx11 Tapt1 Tent4a Tgm2 Tinagl1 Tlcd4 Tlnrd1 Tmc3 Tmc8 Tmem120b Tmem14c Tmem170 Tmem204 Tmem221 Tnfrsf14 Trak2
Trim10 Trim2 Trim59 Trpv5 Tspan12 Tspan15 Tspan33 Ubac1 Ube2l6 Ube2t Uros Usf3 Usp32 Usp46 Usp49 Vwa3a Wwox Xk Zdhhc15 Zfp1006 Zfp101 Zfp763 Zfp961 Zfp963 Zkscan1

Down-regulated or lower (250):
Os9, Tacstd2, Gorasp2, P3h1, Enkur, Scd2, Jun, Ssr3, Nlgn2, Mras, Nid2, Rtbdn, Pgap2, Rpgrip1l, Bcat1, Fam20c, Def8, Fxyd5, Lman2, Dusp1, Tmem176b, Idua, Cyp2j6, Pdia6, Gm21742,
Sh2d1b2, Oasl2, Col4a1, Tiam2, Il12rb2, Tango6, Elovl5, Klhdc4, Tmem125, Zfand5, Plscr3, Fkbp5, Mid1-ps1, Saraf, Ces1d, Tbc1d7, Tslp, Psmb8, Dab2, Npl, Tax1bp1, Dio2, Spns3, Frmd6, St14,
Chdh, Zswim4, Ablim1, Rab17, AI661453, Cul9, Clec4e, Erap1, Acaca, Krtcap2, Krt18, Laptm4b, Nr0b2, G6pc3, Slc1a5, Fanca, Atp10a, Cacnb2, Ttpa, Rnf13, Gsto1, Slain1, Zfp114, Ntan1, Bambi,
Sec24d, Nrp2, Selenom, Ubc, Dbi, Cyb5b, Kctd17, Klhl5, Pfkp, Ppp2cb, Gm10221, Acot7, Neto2, Tap2, Fasn, Mansc1, Stox2, Poll, Gng12, Hyou1, Lpcat2, Clgn, Mdfic, Rnase10, Pim1,
Gla, Syce2, Tle6, Pdia4, Erich1, Icam2, Rbpms, Adgrl4, Glb1, Ifit1, Wdfy1, Impdh1, Tbc1d9b, Pgm3, Dnase2a, Hoxa7, Fut8, Gm12250, Hoxa9, Gm10359, Srp68, Slc7a6, Camk1, Calr, Pdia3,
Adgrl1, Fdps, Shmt1, Dusp18, Dpy19l3, Nab2, Dock9, Cd274, Rnase4, Adgrg1, Unc5a, Spcs2, Il15, Mvb12a, B2m, Ufsp2, Etv6, Rhbdl3, Gm15148, Btbd18, Alpk3, Gmpr, Ppp1r15a, Epsti1, Ifi206,
Entrep3, Copa, Ddost, Pecam1, Csnk1e, Nebl, Gbp5, Sipa1l1, Trim46, Macroh2a1, Pced1a, Nacc1, Pygb, Cyp4f18, Sec31a, H2-D1, Psmb9, Dhx38, Gcnt2, Col4a2, Manf, H2-K1, Ostc, Gm5537, Papss1,
Hsp90b1, Amdhd1, Gm12671, Mfng, Usp44, Nucb1, Slco3a1, Fos, Egln3, Gbp3, Hspa5, Stt3a, Tbc1d9, Zdhhc8, Zbtb8os, Ssr1, Rpn2, Tmem108, Pnpla2, Rrbp1, Bak1, Hoxb3, Sec61a1, Lrrk1, Pcbp4,
Fosb, Atg9b, Gnb5, Efhc1, Ifi47, Gpr161, Scarf1, Ier2, Hdlbp, Cnpy3, Cdk18, Mri1, Gpr132, Deptor, Junb, Lipo3, Tmem156, Lrp5, Abcc1, Bnip5, Zfp93, Oas1a, Tmem176a, Ift57, Akr1b10,
Mks1, Celsr1, Pxylp1, Cntnap1, Ccl9, Etfb, Bivm, Ndrg1, Ctif, Dand5, Gm8862, Tent2, Cd68, Dusp2, D16Ertd472e, Nlrc5, Pik3ip1, Cd27, Gvin-ps2, Camk2a, Rnf150, Tacc2, Sh2d5, Ampd2, Trappc11
